MCL1
Homo sapiens, Harmonizome dataset LINCS L1000 CMAP CRISPR Knockout Consensus Signatures

myeloid cell leukemia 1. This gene encodes an anti-apoptotic protein, which is a member of the Bcl-2 family. Alternative splicing results in multiple transcript variants. The longest gene product (isoform 1) enhances cell survival by inhibiting apoptosis while the alternatively spliced shorter gene products (isoform 2 and isoform 3) promote apoptosis and are death-inducing. [provided by RefSeq, Oct 2010] (NCBI Entrez Gene Database, 4170)

Link: https://ncbi.nlm.nih.gov/gene/4170
Set type: gene perturbation
Association: gene-gene associations by differential expression of gene A following perturbation of gene B
Measurement: gene expression by L1000 assay

Increased expression (250):
ADO, AMIGO2, S100A8, TMEM158, ADM, HTRA1, CA12, P3H2, PHLDA2, DACT1, SMC1A, SERPINE2, CHI3L1, TST, TIMM9, TFF1, ZNF586, LXN, BCL2A1, MAMLD1, RGS10, NTS, DEPTOR, MICAL2, CTSD,
FBP1, RBM34, PLAAT3, DCT, H2BC5, GMPR, IL7R, ANXA4, CD52, DDAH1, CEMIP, NID2, GSPT2, HDAC9, LTF, FST, CD200, NT5E, MFAP3L, GADD45A, EGR2, PUDP, LYN, PRPF4, S100A9,
S100A12, IGFBP6, EVI2A, VEGFC, SLC4A4, PLPP2, BTK, CHST2, STS, MLPH, SGK1, CHAC1, ENC1, ASRGL1, LGALS2, PYCARD, NVL, IRAG2, PTK2B, GPX2, MYB, IRF4, SPINT2, ERCC1, HBD,
MGAM, TFPI2, CTPS1, NUDT11, GNG11, LAMP5, CYP27B1, KYNU, BMP4, GALC, CXCL5, S100A4, EREG, ELN, RRS1, CD38, CDC42EP3, AKR1B1, FZD2, POSTN, MAD2L1, IKBKE, PAPSS2, SIRPA, ATP6V1D,
GRAMD1B, BTF3P11, NANS, SLC25A14, AKR7A2, AKT3, LDOC1, GGT1, TBXA2R, NRIP3, SOX10, CIAO3, TOB1, MYOF, LRP2, PLEKHM1, TRPV2, MAGEA3, PODXL, MYL5, TSPYL5, CAMP, VNN1, BASP1, SUV39H1,
KRT8, LTBP2, RGS13, MCTP1, NEFH, DGKZ, HPGD, GREM1, RBFOX1, BICC1, TRAPPC6A, CLEC7A, ISYNA1, TP53I3, CD48, SMS, NUAK1, MYBPC2, CLIC3, PBLD, TAX1BP3, IL16, TUBB6, TIMM22, PFKP,
P4HA1, GPI, HEPH, IER5, EHD1, GATA6, LSM5, PHYH, RHOBTB1, SLC5A6, VTCN1, PRR16, LRRC15, NELL2, RRAS2, FGF2, LGR5, CYBA, FEZ1, DOCK10, CEBPG, SELL, LCP1, SLC2A1, SULF1,
CHFR, CKM, FXYD5, NFU1, ARMCX1, CCND3, RPS27L, ADCY1, ARHGAP22, PSMB5, ATP10A, ATP8A1, LGALS13, ABCC4, SYNJ2, POLR2I, RAB29, TIMM10, CCR2, RECK, PITX3, MS4A1, FOLR1, FXYD2, LRRC8D,
NADK, RND3, PRPS2, RCAN1, MEF2C, SLC3A1, BAMBI, CCNA1, LOXL2, BIN1, ARPC4, LRP8, LY75, TEX30, OXTR, CEP15, SLC36A1, SEPTIN11, DNAJB14, LUM, SCGB2A1, NANOG, SLC25A24, NAV3, H2AC25,
SORT1, TRAPPC4, TMEM164, RIPOR2, ATOX1, WIPF1, GARRE1, PMEL, HSPB7, SOCS2, APOBEC3B, MARCKSL1, CNN2, NUDT9, GSTM3, PAK1IP1, PHLDA1, FOS, HPRT1, ITPA, CGA, ATP5MJ, ERBB4, PHACTR1, DKK1

Decreased expression (250):
SELENOP, HMGCS1, GNAS, E2F2, SPARCL1, A2M, RNF167, BCHE, IFI27, MTUS1, RGCC, SCNN1A, PLTP, HSPB1, CD99, CPE, AKR1B10, ITGA6, KDM5D, MAOA, IGFBP2, AQP1, IGFBP5, C1S, SYBU,
PCSK1, NFATC3, F13A1, HSPB8, GLUL, PER1, CSRP3, CNN3, MGP, MSX1, TCIM, EIF1AY, C1QB, C1R, TUBB2A, CEACAM6, COPS7A, PRDX2, PTPRZ1, CHIC2, NEBL, RNASE1, DEFB1, BTG3, EDN3,
TXNIP, TMEM100, CXCL14, CASP2, HSPA8, RHOA, IFI44L, HLA-B, CXADR, SYNE2, CP, SCAMP1, BAALC, SRSF4, SPARC, S100P, ZNF395, AQP3, MARCHF7, CFI, MAN2A1, ASCL1, YBX3, LMAN1, VWF,
PGC, CAV1, ZFP36L1, C1QA, TGFBI, CCL14, SCGB1A1, HSPA4L, TAF9B, IL13RA2, PKD1P1, ACTB, ARL5A, SHC1, NFIB, GSTA4, SDC3, ALOX5, GRIA2, PTCH1, PALMD, SERPING1, GOLM1, CXCL6, STAT3,
COL4A5, MXI1, RANBP9, CASP10, CFB, XPO7, SCD, TMEM176B, COG5, KLF6, CANT1, RGS5, PLA2G2A, MECOM, CNTN1, RAPSN, NPIPA1, SRSF1, MSMO1, GLUD2, LRRFIP1, SRSF5, PUM1, MCL1, S100A14,
RHOB, FOXO3, NCK1, CTNNA1, CLDN1, STOM, ABAT, GDE1, CHP1, ELAVL1, CD164, SPTBN1, S100A2, CAV2, IL1A, EXOC5, STAB1, ARG2, HSP90AB1, SNTB1, METRN, CD209, ERGIC3, HMBOX1, EIF4G1,
SLC6A15, ALDH1A3, PSAT1, CST3, TFPI, RAB5C, FKBP5, CHRDL1, ELL2, HSP90AA1, ARHGAP29, AKR1C2, GTF2I, F3, SPRED2, EMP1, EIF5A, SDC2, ARAP2, DIO2, SORD, ZFHX4, DHRS2, ADAR, RAB23,
IRS2, SFTPB, MAB21L2, OLFML2B, RAPGEF2, CDO1, YES1, SQLE, SOBP, TNFSF10, TGFBR2, CAPZB, CXCL1, RBBP4, TMEM230, ABCG1, ACKR1, TMPRSS11E, DNAJC12, MEN1, ACACA, MAPK13, NR4A1, RPS4Y1, FGF13,
SF3B1, FZD6, HYAL1, LRIG1, ETS2, GPR87, MMP10, ZBTB16, TUBB2B, MEOX2, TSPAN13, MAFB, PCMTD2, CCND2, ARHGDIB, N4BP2L2, RUFY2, CLCA2, COLEC12, ELP1, TFDP1, TRIM9, SCEL, UNC50, FAM3C,
TCEAL9, CALD1, SLC9D1, SERPINA5, CCL18, KANK2, PRNP, SMARCC2, PHF11, PTPN13, ZFYVE21, PCOLCE, CLU, CLIP1, RSRC2, TAGLN2, ODAM, RDX, KIFAP3, SLC39A6, UGT2B4, CTSC, CSNK1A1, ACSL6, SAT1
